Cell-essential genes in KYSE-270
Homo sapiens, BioGRID ORCS

Genes with a Scaled Bayesian Factor (BF) greater than 0 were identified as fitness genes (hits) for this cell line in this CRISPR screen. The modified BAGEL analysis computed gene-level BFs by the sgRNAs by averaging them instead of summing them. A 5% FDR threshold was used.

Cells: KYSE-270 (Cancer Cell Line)
Setup: Timecourse, 14 Days
Phenotype: cell proliferation
Library: Human CRISPR Library v.1.1 (CRISPRn, knockout, Cas9)
Format: Pool, negative selection
Genes scored: 17995
Analysis: BAGEL
Hit criterion: Score.1 (Bayes Factor) > 0.0
Study: Behan FM (2019), PMID 30971826

Hits (989):
VCY, RPL26, RPSA, RPL34, LONP1, SNRPG, NAA38, POLR2K, RPS4X, RPL6, RPP21, UBA52, KIF23, RPS27A, INTS11, RPL8, PPIA, PSMB3, POLD1, RPS23, LSM7, WEE1, DTL, RPS19, ORC6,
PPWD1, RAN, POLR2B, SF3B6, TYMS, PRELID3B, RPS15A, RRM1, SRP54, SNRPF, SNRPE, SNRPA1, SMU1, SBDS, RPS18, RPS15, RPL5, RPL37A, RPL31, RPL30, RAD51, NUTF2, SNU13, NEDD8, H2BC7,
H2BC3, FAM86B1, BCL2L2-PABPN1, DTYMK, PRPF19, LSM3, ATP6V0C, PFDN6, CPSF3, RPS12, POLR3A, TMA7, DDX56, KIF11, VIRMA, RPL17, BIRC5, RBM14, ABCE1, DHDDS, NCBP2, SF3B5, BRF2, RPS3, RPL10A,
UBE2I, PHB2, POLR3F, PPIL2, GGPS1, PHB1, RUVBL2, EEF2, DARS1, RRN3, RPS7, UXT, SRP19, AMY1B, CARS1, ISCU, MDN1, PCNA, RPL7A, PRPF38A, RPL13, RPS11, NAMPT, ERH, CDC23,
CDC27, CDK1, ADSL, ELOC, CHMP2A, UPF2, POLR2C, CSE1L, RRP9, VCP, SSU72, RPS6, ANAPC1, RBX1, POLR1F, RPL3, RPL27A, RPF2, PRPF31, GTPBP4, RPA2, HMGCS1, GPN2, GAPDH, PLK1,
LSM5, PUF60, COPS5, U2AF1, PSMA2, DYNC1I2, BANF1, RPS21, MCM7, VPS28, CENPM, QARS1, SNRPD1, EIF4E, RPL21, RPL11, YJU2, RPS20, EIF3I, COPB1, AURKB, ATP6V1E1, CDK2, NUDT21, VARS1,
TRNT1, MAD2L1, SNRPB2, CPSF2, HNRNPK, GUK1, RPLP1, RPL7, ATP6V1B2, CIAO3, ACTR10, POLR3B, PRIM1, RPS16, DUT, EIF4A3, CRNKL1, ALG1L1P, GTF2E1, ARL2, SACM1L, PSMA6, LSM4, THOC2, POLR2E,
BUB3, NAPA, SEM1, SMG6, RPL15, LCE1E, CCT8, NARS1, MCM5, PSMA3, DKC1, NIFK, GINS1, MED4, LARS1, RPS14, CHEK1, PSMB7, UBL5, PAFAH1B1, DAD1, PSMA7, PSMB4, SPC24, VPS25,
NUBP1, PRAMEF5, PSMD6, POLR1B, USP39, TP53RK, STRAP, MARS1, PGAM4, NSF, PRC1, MAK16, DIMT1, RPL23, METTL16, SRSF2, TRMT112, XRCC6, EIF3D, TSR2, NAA50, MYC, ERCC3, DDX18, RPS5,
KNL1, DDX47, ATP6V1A, SUPT16H, LSM2, RPAP1, CHAF1B, SF1, POLR2A, CCT6A, UTP15, HSCB, CDC42, MAGOH, SNRPD2, CDC123, PRELID1, ERCC2, NCAPD2, LYZL2, COPA, H2AC14, LCE2A, SPC25, FIS1,
POLR2F, PSMC5, DDX49, NOP56, WDR33, TOP2A, SRSF7, KAT8, ERVW-1, POLR2L, RPL18A, ECD, DDB1, MED6, NEDD1, CTDP1, NOP16, ABCF1, HEATR1, ABCB7, GNL3, POLR2G, NRF1, TSG101, RGPD6,
CDK9, ACTR2, SNRPD3, PWP2, GINS2, TRAPPC2, MAT2A, RPL13A, EFL1, RSL1D1, RPL14, CCT3, PSMB5, CRKL, EMC7, SART3, TUT1, TRAPPC8, GPN1, GGTLC2, RFC5, TUBB, DENR, RBBP6, DHX15,
FARSB, GTF2A2, RABGGTB, WDR74, SRSF1, RPS13, RCC1, POLE2, RPA1, RPS8, CRCP, GTF2B, ARIH1, PRAMEF6, RPS9, NAE1, TONSL, IMP3, PRMT1, TXNL4A, ALG1, WDR43, RAD51C, ATP6V0D1, TM9SF2,
POP5, GMPPB, PSMA1, SUPT5H, WDR70, TNPO3, SMS, AQR, H2BC15, HAUS3, KARS1, H2BC18, SDAD1, SF3B3, CENPW, RCL1, SNRPB, CLEC18C, PREB, NOP10, RSL24D1, POLR3K, EIF2S1, PRPF8, WDR12,
FBXO5, RPL4, FBXW11, CCT2, HNRNPL, RPP38, NUF2, UBA1, SPOUT1, EIF2S3, LCE1A, NOL10, RPL23A, COPS2, LYRM4, PAK1IP1, STX18, PPIAL4G, DDOST, RPL36, H3C14, FCF1, H2BC6, CDC45, NAPG,
FAU, RPA3, H3-4, SRSF3, GYPE, POLR2D, ANKLE2, SEC13, PSMC3, CDC20, TOMM22, UBA2, SSB, SLC25A38, XAB2, U2AF2, ELAC2, EFTUD2, EIF3B, UBE2V1, BET1, NUP50, RPL38, FEN1, ALG2,
RRM2, PLGLB2, RPL36A, DBR1, CDK7, NUP98, PCBP2, WDR75, LIG1, RPL24, PSMB2, RPL7L1, RPL32, UTP6, OLA1, AARS1, RPLP0, PFDN2, POLR1C, RPP14, IGBP1, CINP, STX5, RIOK2, ANAPC4,
ADH5, THAP5, PSMD14, H2AC17, SF3A3, PPIL4, BRF1, TUBA1C, INTS9, DHFR, KRTAP5-6, CHKA, BUD23, RPS24, ADAR, KPNB1, H2BC9, PSMD12, SNAPC1, POLR2I, RPL19, FIP1L1, PSMB6, SNRNP200, H2BC12,
UPF1, SYMPK, SF3B4, GMPS, MRPL45, TFIP11, ALG14, AMD1, RFC2, UTP25, OGDH, MAD2L2, HSPE1, SAE1, DSTN, NCAPH, SARS1, PDCD11, RACK1, RTF2, ATP6V1D, IFNL2, NCAPG, RDM1, RBMX,
NDUFB3, EIF1AX, CDC16, SRBD1, NAA15, DHFR2, UFD1, TIMM23, ANKRD36, GTF2H1, YARS1, CMPK1, GINS4, H2AJ, ADSS2, EIF2B2, TPRKB, PKM, CDT1, CENPN, NUP160, TPT1, SNRNP35, MED20, TTC27,
FKBP1A, RFC4, PTPN11, 729574, POLR3C, DEFB4A, PSMA4, UQCRH, PRAC1, PSMA5, SLC35B1, DDX10, UBB, RBM39, PYROXD1, GPKOW, GTF2H2C, BNIP3, NHP2, MCM2, RIOK1, TIMELESS, BYSL, PAM16, SIN3A,
GEMIN6, UBE2M, SEC61G, NUP214, NUP54, CCNK, LSM6, EPRS1, ALG11, SUGP1, HMGB1, CNOT7, B3GNT5, RPL18, NCBP1, TICRR, IQCB1, NAT10, PPA1, GSTA5, PSMC6, EIF3A, H2BC4, SF3B2, ATP6V1G1,
THOC7, PKMYT1, FARSA, AKR1B15, USP37, TIPIN, RACGAP1, TOP3A, HNRNPC, CLNS1A, SRPRA, MED11, GRB2, HAUS6, GABPA, TAF1B, PNN, PSMC2, MED21, RAMAC, RARS1, COPB2, ATP5MG, EIF3F, GRPEL1,
GTF3A, RPP30, YRDC, ZNG1C, FSAF1, NUP85, HEPN1, YBX1, KRR1, MPHOSPH10, PSMD1, KRTAP4-11, RAB18, PPP1R8, YAE1, NUDT4, ARPC4, SNRNP25, COX7C, TUBA1B, EEF1G, COPS8, PMF1, RPL27, UBE2C,
HAUS1, GARS1, CDC73, PPP1R11, WARS1, EIF3M, SF3A2, SEC61A1, PES1, LCE2C, SRP68, COX20, EIF2S2, TRAPPC3, CDC7, BOLA3, CTCF, PPAN, RBM8A, ESPL1, ARHGEF33, RPS28, SF3A1, H2AC15, RBMXL1,
SUGT1, BUB1B, SMC3, NGDN, WDR36, CENPE, SMNDC1, CENPK, PABPN1, MED14, RNASEH2A, AFG2A, C3orf38, POP1, PSMG4, PSMG3, QRSL1, COX19, NELFE, PSMD3, POP7, THOC3, TUBG1, NOL9, URI1,
PPP4C, SKIC8, CHCHD4, ATP1A1, CPSF6, CHMP4B, SNUPN, TUBGCP4, ATF4, SSX4, DPH3, ZCCHC9, DHPS, ZRSR2, GOSR2, RANGAP1, CKAP5, RAP1B, EEF1A1, POLR2H, MED31, RRP7A, HSPA8, CDC37, NELFCD,
MRPL10, DCTN5, IARS2, TINF2, INTS12, DDX54, ACTL6A, ECT2, LAS1L, SNX6, ISG20L2, PMPCB, BCL2L1, MT1B, DAP, INTS2, IPO13, ATP5F1D, RNPS1, SREK1IP1, MRPS10, CACYBP, DHX37, SNAPC2, ERLN,
NOC2L, CEND1, EIF4A1, PRKACB, SAP30BP, POLA2, RBM17, XRCC5, GART, SNAPC3, MAX, DNAJC8, CHMP3, DDX42, DNAJC17, METTL14, RNMT, USPL1, MTREX, USP17L13, NPIPA5, IPO11, CLP1, SMC1A, RAC1,
PMF1-BGLAP, RPL35, CCT7, DNTTIP2, RNF113A, RINT1, RPLP2, SFPQ, UQCR11, POLD2, EPC1, KIF20A, RBBP5, DEFB129, INTS3, PFDN1, POLA1, ZNG1A, PRPF4, PPP1R7, ZNHIT2, SKP2, NUP62, ENAH, GNL3L,
SPCS3, CIAO2B, IFITM3, UBE2L3, RPL35A, NPAT, SNW1, DHX9, IDH3A, CFAP20, EIF5, BNIP1, CDC5L, JMJD6, NUS1, MTHFD1, GGTLC1, SETD1A, RMP24, TPR, CCNH, ZMAT5, MIX23, ADHFE1, KRTAP5-7,
FDX2, SLU7, DCTN4, UTP4, RPL12, COA5, TTK, ATP6AP2, MRPL48, FAIM, SCFD1, ANAPC2, CSTF3, TOPBP1, EIF1, SDHD, MTBP, MCM6, TUBGCP6, AK3, TRAPPC1, ANLN, PSMD13, APOBEC4, BTBD7,
MED28, WDR82, RAD21, IPPK, TAF12, CDCA8, ATR, DDX21, TIMM13, MTOR, SRRT, SKA1, MCPH1, LIN28B, GTF2F1, MRPS21, UBA3, GEMIN8, PSMB1, SCGB1C1, VCX2, RGPD1, XRCC3, GEMIN7, SRFBP1,
CNOT3, EIF2B3, SNRNP70, PRCC, TOMM20, RPL28, TSR1, CIAO2A, GTF3C1, MRPL36, PAIP1, DNAJB6, RASA4, HIKESHI, CHMP6, TMSB15A, NDC80, DHODH, BCLAF1, RHEB, IFNA5, BRIX1, MFAP1, ARGLU1, OSGEP,
CENPI, NOL6, CWC22, KRTAP9-4, POP4, EXOSC9, VMA22, MASTL, UTP14A, MEPCE, KRTAP9-2, TFRC, SF3B1, NUP155, NAA10, NFS1, PA2G4, SYVN1, ARCN1, BRD4, BRD7, CST4, ARMC7, LTO1, GSK3B,
ANGPTL5, TANGO6, NMD3, TRPM7, RABGGTA, H3C15, DTWD1, PDCD7, ACTR6, PDRG1, KYNU, WDR5, XRN2, EP400, EXOSC6, VEZF1, CRCT1, LETM1, RNF20, HJURP, POMP, RPS19BP1, PISD, NUP93, KCMF1,
WBP1, SLC39A7, A1CF, KRTAP12-4, CTBP2, DGCR8, CHAF1A, RFT1, ORC1, FCER1A, WDR18, H2BC11, PSMC1, TRAPPC11, MVK, TAF1, TAF10, TCP1, THOC1, C16orf90, IMP4, MZT1, TAF1C, PRMT5, CSF1,
ANAPC11, EXOSC7, EIF3C, SHLD2, UQCRFS1, TIMM10, SURF6, RBMX2, CNTNAP3B, PHAX, ANAPC5, TRAPPC5, LCE2D, PPP2R1A, UBTF, TPX2, SNAPC4, ATP6AP1, PRR30, H3C13, CIAO1, RFK, UGP2, LCN1, MED17,
OBI1, ZNF486, TNPO1, LCE1F, GEMIN5, RAB7A, LTV1, CHMP5, ARPP19, ORC5, CPAMD8, CTR9, RAD17, LEO1, DDX46, TXNL4B, LUC7L3, TUBGCP5, VCF2, RPE, ANTXRL, MED30, TLK1, PDPK1, CCT5,
TBCA, SNRNP40, TXN, SDE2, ZNF823, PRPF40A, PGK1, MRPL24, GBP5, SPCS2, SPRTN, EIF4H, DDX23, RBM22
